Organism: Homo sapiens
Source: Enrichr library LINCS L1000 Chem Pert
Set type: genes differentially expressed after treatment with a drug or compound
Resource: https://clue.io/

Up-regulated or higher (59):
POLR2I, COL4A3, LMO4, INF2, LGI1, TRIM13, BTBD2, HUNK, CD40, DDB2, KRT4, TM4SF1, RTN3, ARFIP1, MS4A4A, DPT, NAP1L1, CASP6, ANKRD26, ANP32A, ZNF79, CEP104, ZNHIT6, ZNHIT3, FN1,
CTSE, TCF12, COPZ1, ADAP1, INTS9, CD80, TIPARP, APOBEC3A, C11orf71, DHX38, ZNHIT2, CCDC59, TNK2, BCL6, IL12A, IFT81, JAK3, ATP6V0A1, LILRB3, PRCP, HNRNPA3, BUB1, HBS1L, ADRA1A, NPY,
ZNF783, ALDH1A3, NPHP4, CCKBR, ALDOB, DLEC1, ZNF787, CYP1A2, ACAA2

Down-regulated or lower (28):
ABCA6, ACSBG1, ADCY2, ADGRB3, AHNAK, AKAP13, ALX3, ARHGAP35, ATP2C1, ATXN7L1, C6orf62, CCL5, CDHR1, CHD3, CYLD, DDR1, DSP, ELK4, FASTKD2, FDFT1, FKBP2, MAPKAPK5, MROH9, PRKAR1B, PTK2B,
SYK, XBP1, ZNF862

Set: CPC018 A549 6H-BRD-K44276885-10.0
